# RYK knockdown 96h HCC515

Organism: Homo sapiens
Source: Enrichr library L1000 Kinase and GPCR Perturbations
Set type: genes differentially expressed after knockdown, knockout, mutation or overexpression of the named gene
Resource: https://clue.io/

Up-regulated or higher (300):
ABCD2, ABHD8, ABL2, ACOX3, ACTR1A, ACTR3, ADAM30, ADGRB2, AGO4, AK5, AMOT, ANAPC13, ANKFY1, ANKLE2, ANKMY1, ANP32CP, APOOL, ARFRP1, ARK2N, ARL3, ARSD, ASB7, ASIC3, ASIP, ATP6V1D,
ATXN10, ATXN2, B3GALT5, B4GALNT1, B9D2, BLVRA, BORCS6, BRF1, BTN2A3P, BTRC, CCDC28A, CCDC40, CCDC92, CCL27, CD2BP2, CDKN2D, CDON, CEBPA, CEMP1, CEP63, CHPF, CHRNB1, CIRSR, CLINT1, COLQ,
COPS8, CREBZF, CRH, CRTC1, CRYBA1, CSNK1A1, CYP2U1, DENND6B, DGKE, DGKQ, DHX8, DKFZP434C153, DLG1, DLG4, DNAJB12, DNAJC16, DNASE1L1, DOCK5, DRC3, DTNB, DTX3, EEA1, EGOT, ELOVL6, FAM110D,
FAM186A, FAT1, FLT1, FN3K, FOXA2, FOXB1, FOXI1, FOXN3-AS2, GABRQ, GAD2, GADD45A, GBE1, GCM1, GJA4, GLT8D1, GNGT1, GORASP1, GPR135, GPR176, GPR4, GRIN2D, H2BC3, H4C2, H4C8, HCG4B,
HCRT, HERC4, HIPK3, HLA-B, HLA-C, HLA-DRB4, HNRNPU, HOOK2, HOXC6, HOXD9, HTR1A, HTR7P1, HUNK, ICAM1, IGSF9B, IL36A, IL7, ING1, IQCE, IQCK, ITGB1, JAK3, KCNB2, KCNE1, KCNJ4,
KCNQ1DN, KLK15, KPLCE, KPNA1, KRT35, KRT37, KRTAP1-3, KRTAP4-7, KRTAP5-9, LAMB4, LARGE1, LDLRAD4, LIG4, LINC00312, LMF2, LOC100131532, LOC100134713, LOC100506571, LRRC3, LYPLA2, LYRM9, MAGIX, MAGOH2P, MAP1A, MAP2K5,
MAPKAPK5, MARS1, MBNL2, MEF2D, MGAT2, MOB4, MOK, MROH9, MSH3, MSI1, MTSS2, MUSK, MYLK, MYO5A, MYT1L, N4BP2L1, N4BP3, NAA80, NCBP1, NCOR1, NEIL1, NEK4, NEUROD2, NFE2L1, NKX2-8,
NOL10, NR2C2, NRP2, NUDC, NUDT3, OMP, ONECUT2, OR10H2, OR7A17, OR7C1, OVOL2, PAPSS2, PARP3, PBRM1, PCBP3, PCDHA3, PCYT1A, PDC, PDCD1LG2, PDZD7, PFKFB1, PGGT1B, PHKB, PICALM, PINK1,
POGLUT1, PPFIA3, PRCP, PRG4, PRKCG, PRO2964, PROC, PRR14, PSMD4, PTPN11, PTPN21, PTPRT, PVT1, RAB17, RAB3GAP1, RAB5A, RANBP1, RARB, RASA1, RASAL2, RECQL5, RGCC, RGS14, RIOK2, RIPOR1,
ROCK2, RPGRIP1L, RRN3P1, RRS1, RS1, RSPH14, SACK1E, SAMHD1, SCARB1, SCN4A, SCN8A, SEC61A2, SERINC3, SHOX, SLC22A13, SLC22A17, SLC38A7, SLC6A9, SLC7A4, SLC9D1, SMARCAL1, SMC3, SMURF1, SNRNP35, SOCS3,
SQSTM1, SRSF1, SRY, STAM2, STAT2, STK38, SYNJ2, TACR1, TAF9, TAOK2, TBC1D1, TBC1D22A, TCP10L3, TEDAR, TFIP11, THAP4, TMEM238L, TMEM74B, TMEM8B, TNFSF13, TP53AIP1, TPPP, TPRA1, TRIO, TSKS,
TSNAXIP1, TTLL1, TUBGCP3, TUBGCP4, TUBGCP5, TUSC2, TXNRD1, UBE3A, VPS45, VPS53, WWP1, YAF2, YJU2B, YWHAZ, ZHX3, ZNF205-AS1, ZNF221, ZNF343, ZNF460, ZNF668, ZNF768, ZNF778, ZNF814, ZP2, ZSCAN5A

Down-regulated or lower (300):
ABCB8, ADAM18, ADAMTS20, ADAMTS8, ADCY10, ADGRB3, ADGRE3, AGRP, AGTR2, AKAP11, AKAP4, AKIRIN2-AS1, ALDOAP2, ALPI, ALX1, ANKRD34C, ANKRD7, ASF1B, ASMTL-AS1, ATG10, AUNIP, AURKC, AVP, BAIAP2L2, BCKDHB,
C5AR2, CAPN2, CAPN6, CCDC85B, CCNB1, CCNJL, CCT8L2, CDC14A, CDC42EP4, CDT1, CEP152, CEP164, CFAP410, CFAP74, CHD7, CHRM4, CHRNB3, COL19A1, CPVL, CRACDL, CRYBB3, CSF2, CTAGE1, CXCR5, CYLC1,
DCLRE1B, DDR1-DT, DDX28, DELEC1, DIS3, DNAJC28, DRICH1, DUS2, EDN2, EDRF1, EEF1G, EPCIP, EPHA5, EXO5, FAAP24, FAM204A, FAM215A, FAM224A, FAM66D, FBXO40, FGD2, FMO6P, FOXE3, FSCN2, FSTL4,
GABRG3, GDAP2, GINS3, GJA1, GJA9, GLRA1, GNL3LP1, GNRH1, GPATCH8, GPER1, GPR20, GPR32, GPX5, GTF2A1, GUCA1B, GUCY1B2, H3-4, HAAO, HACL2, HCN4, HIC1, HNRNPA1, HNRNPA3P1, HNRNPDL, HSD17B3,
HSF2BP, HSPA12A, HTR6, IFNA10, IFNA16, IFNA2, IFNA21, IFNA4, IFNA6, IFNA7, IL12RB1, INSL6, JRK, KANSL3, KAT2A, KCNG1, KCNJ13, KIF25-AS1, KRT76, KSR1, KYAT1, LDHAL6B, LENEP, LMAN1L, LOC100128640,
LOC100130331, LOC100507009, LOC441601, LPAR4, LRRC14, LRRC40, LRRN2, LYZL6, MAU2, MBTD1, MCF2, MCM3AP, MCM3AP-AS1, MED22, MED8, MINAR1, MIP, MIR600HG, MLLT10, MMP20, MORC1, MPP3, MRM1, MSH4, MTHFR,
MTMR8, MTNR1A, MTNR1B, MYH15, MYL7, MYO7B, NDUFAF5, NEU2, NHERF2, NKX2-5, NLE1, NPTX2, NSUN5P1, NSUN7, NUDT7, NUP54, OPN1SW, OR1E1, OR2B2, OR2B6, ORC1, OSBPL10, OSBPL7, PAPOLB, PAPOLG,
PART1, PCDHB1, PDE3A, PGM5, PHC3, PI15, PIWIL2, PKDREJ, PKNOX2, PNISR, POLR1HASP, POLR2J4, POPDC2, PPP3CB, PRDM16, PRDM9, PRICKLE3, PRKAG2, PRMT2, PYGO1, QSER1, RAD54B, RARS2, RFC1, RFX1,
RFX3, RGSL1, RHOT2, RIC3, RLBP1, RNF185, RNF32, RPL10, RPL10A, RPL10L, RPL15, RPL17, RPL18, RPL21, RPL22, RPL24, RPL27, RPL32, RPL35A, RPL5, RPL7, RPLP2, RPN1, RPS14, RPS15A,
RPS27, RPS28, RPS29, RPS2P45, RPS3, RPS3A, RPS6, SCIN, SDHB, SH2D3A, SHCBP1L, SHH, SLC11A1, SLC15A1, SLC18A3, SLC5A12, SLC7A5, SLITRK2, SMC4, SMIM2, SNORA21, SOX30, SPACA1, SPAM1, SPATA31C2,
SPDEF, SSTR4, STAG3L4, STAT5B, STMN3, STUB1, TAF4, TAS2R4, TAS2R7, TBC1D29P, TBL1Y, TBL3, TBX4, TCOF1, TCP11, TDRD1, TEP1, TES, TINAGL1, TLL1, TMCO1, TMPRSS15, TNFRSF8, TNKS, TNNT2,
TOP3B, TRBV10-2, TRIM48, TRMT1, TRPC3, TRPC7, TRPM3, TSC2, TTC21B, TUBAL3, TUT4, UBE2D4, UBE2I, UCP1, USP53, VPS50, WSCD2, WWP2, YEATS4, ZCCHC4, ZCWPW1, ZNF208, ZNF609, ZNF767P, ZSCAN32
